Gene list: Lncrna Bc030870 Gland Proliferation GSE113178 2
Species: Mus musculus
Database: Enrichr library RNAseq Automatic GEO Signatures Mouse
Study: GSE113178
Set type: genes differentially expressed between conditions of a GEO RNA-seq study

Up-regulated or higher (250):
Abcb1a, Acox2, Adk, Ahnak2, Ak1, Aldh2, Aldh3a1, Als2cl, Angptl4, Anxa7, Anxa8, Aox1, Aplp2, Apob, Areg, Arfgap3, Arhgap27, Arhgef10l, Arhgef40, Arsa, Atp6v0a1, Atp6v1b2, Blnk, Bmf, Bmp1,
Bmp4, Bmper, Bnip3l, Btc, Btg2, C1ra, C3, Camk2d, Capn5, Cav1, Ccl7, Ccng1, Cd109, Cd14, Cd81, Cdc42ep5, Cdh1, Cdh17, Cdkn1a, Cebpd, Celsr1, Cerk, Ces2g, Cfap69, Cfb,
Chst1, Clca3b, Cltb, Clu, Cndp2, Cp, Creg1, Ctnnal1, Ctnnb1, Ctsb, Ctsd, Ctsh, Ctsz, Cxcl1, Cxcl5, Cyb5r3, Ddit4, Deptor, Dnajc10, Dnajc22, Dnajc3, Dock5, Dpy19l1, E2f2, Egln3,
Lbp, Elf3, Emp1, Emp3, Endod1, Ephx1, Eps8l2, Ereg, Esd, Etl4, Eva1c, F2rl1, Fas, Fbn1, Fbxl20, Fbxo32, Fdft1, Fhl1, Fndc3a, Gclc, Ghitm, Gpr137b, Grina, Gsdmd, Gsn,
Gss, Gsta1, Gsta4, Gstm1, Gstm5, Gsto1, Gusb, H2-D1, H6pd, Havcr2, Hexa, Hk1, Hspb8, Idh1, Ier3, Ier5, Ikbke, Il1rn, Il22ra1, Inka2, Iqgap2, Itga6, Itgb7, Itm2b, Itpk1,
Kcnn4, Kif13b, Mpp1, Kifc3, Kpna2, Krt18, Krt8, Lgals2, Lgals3, Lgals3bp, Lgals4, Lgals8, Lgmn, Lmo7, Lrp1, Lrp10, Ly6a, Mal, Man2b2, Mapk9, Mdm2, Mgat3, Mgat5, Mgst1, Mims2,
Mindy1, Mlkl, Mlph, Mmp10, Mmp13, Mmp14, Mxd4, Mylk, Myo15b, Myo1d, Myo7a, Naga, Naip2, Ndfip2, Nebl, Neurl3, Nipal1, Nt5e, Ntn4, Nupr1, Osmr, Parm1, Pcdh7, Pcsk6, Pilra,
Pilrb1, Pilrb2, Pip5k1c, Plac8, Plat, Plau, Podxl, Prdx5, Prl2c3, Prss23, Prxl2a, Ptgs1, Ptprb, Ptpre, Rab32, Rab38, Rasgef1b, Rilpl2, S100a16, Saa3, Sat1, Sdc1, Sel1l3, Selenop, Sema3c,
Serpinb9b, Serpine2, Sesn2, Shc2, Sipa1l2, Slc11a2, Slc12a2, Slc19a2, Slc23a2, Slc25a37, Slc26a2, Snrk, Xdh, Spata13, Spint2, Sprr1b, Sprr2a2, Sqor, St3gal2, St3gal4, Stard10, Stxbp2, Sulf2, Suox, Susd6,
Syt7, Tgm2, Timp3, Tm4sf1, Tm9sf1, Tmbim1, Tmem176a, Tmem176b, Tmem43, Tnfrsf10b, Tnfrsf1b, Tnip3, Tnxb, Tob1, Tor4a, Trp53inp1, Tsku, Tubb2a, Tuft1, Tulp4, Txnip, Ugt1a6a, Vcam1, Vdac2, Vnn1

Down-regulated or lower (249):
Abcb1b, Abcg2, Adam12, Adam23, Adamts1, Adcy1, Add2, Adgrg6, Aldh18a1, Ank, Ankle1, Anln, Anxa13, Arhgap11a, Arhgap19, Arl6ip1, Bnc1, Aspm, Atp1b1, Aurka, Aurkb, Bcat1, Bicc1, Birc5, Bmp2,
Bub1, Bub1b, Cavin2, Ccbe1, Ccl9, Ccna2, Ccnb1, Ccnb2, Cdc20, Cdc25c, Cdca3, Cdca5, Cdca8, Cdh2, Cdk1, Cdk14, Cdk5rap2, Cdkn2a, Celf2, Cenpa, Cenpe, Cenpf, Cenpi, Cep55, Cfl1,
Chn1, Chst15, Cip2a, Ckap2l, Ckap5, Ckb, Cmah, Cntrl, Col27a1, Col7a1, Crisp1, Cttnbp2nl, Cxcl12, D630003M21Rik, Dbf4, Cit, Dlgap5, Ect2, Eif5a2, Espl1, Exoc3l4, Fabp5, Fads1, Fads2, Fam149a,
Fancd2, Fanci, Faxc, Fez2, Fgfr3, Fhdc1, Flnc, Foxj1, Foxm1, Frmd4a, Fscn1, Gde1, Gjc1, Gli3, Glipr2, Gm6166, Gm8730, Gm9625, H1f2, H1f3, H1f4, H1f5, H2ac4, H3c11, H3c15,
H3c2, H3c3, H3c7, Hip1, Hmmr, Hoxb9, Hs6st2, Hspb1, Ifit2, Ifitm3, Igf2r, Igsf9, Il11, Incenp, Inhbb, Iqgap3, Irs1, Kif11, Kif14, Kif15, Kif18b, Kif20a, Kif20b, Kif22, Kif23,
Kif2c, Kif4, Kifc5b, Klhl22, Knl1, Knstrn, Kntc1, Lamb1, Lcor, Lpcat1, Lpp, Ly75, Mad2l1, Map1b, Map2, Mbnl3, Mcpt1, Med14, Megf6, Melk, Mis18bp1, Mki67, Mlf1, Mlh3, Mpdz,
Mus81, Mybl2, Mycl, Myh10, Myo5b, Nbea, Nbeal2, Ncapg, Ndc80, Nde1, Nectin3, Nek2, Nfkb2, Npnt, Nsd1, Nt5dc2, Ntn1, Nuf2, Nup37, Nusap1, Odf2, Olfml2b, P3h2, Padi1, Padi2,
Pals2, Parpbp, Pcbp4, Pcgf6, Pclaf, Pcolce, Pde3b, Pdk3, Peg12, Pif1, Pik3ap1, Pimreg, Pitrm1, Pkhd1, Plcb3, Plcb4, Plk1, Plk4, Plscr2, Plxnb3, Polq, Prc1, Prdx4, Prex2, Psat1,
Ptp4a1, Ptpn13, Tns1, Racgap1, Rasgrp3, Rbm15, Rbpms, Ripor2, Robo1, Sack1d, Sapcd2, Scarf2, Scd1, Scn5a, Sgo1, Sgo2a, Shank2, Shcbp1, Shmt1, Sipa1, Slc39a10, Slc40a1, Smc2, Sox11, Spag5,
Spc25, Spdl1, Spns2, Stk39, Tacc3, Tbc1d9, Tenm3, Thbs3, Thsd7a, Tnc, Top2a, Tpd52l1, Tpx2, Trim46, Trip13, Tspan12, Ttk, Tuba1a, Tubb2b, Ube2c, Vcan, Zfp111, Zfta, Zwilch
